Organism: Homo sapiens
Source: Enrichr library LINCS L1000 Chem Pert
Set type: genes differentially expressed after treatment with a drug or compound
Resource: https://clue.io/

Up-regulated or higher (72):
- ABCA5 (ATP binding cassette subfamily A member 5)
- ABCA6 (ATP binding cassette subfamily A member 6)
- ABCF2 (ATP binding cassette subfamily F member 2)
- ABI2 (abl interactor 2)
- ADAMTS8 (ADAM metallopeptidase with thrombospondin type 1 motif 8)
- ADCYAP1 (adenylate cyclase activating polypeptide 1)
- ALG12 (ALG12 alpha-1,6-mannosyltransferase)
- APEH (acylaminoacyl-peptide hydrolase)
- ARF6 (ARF GTPase 6)
- ARHGAP19 (Rho GTPase activating protein 19)
- ARIH1 (ariadne RBR E3 ubiquitin protein ligase 1)
- ASCL3 (achaete-scute family bHLH transcription factor 3)
- ATRAID (all-trans retinoic acid induced differentiation factor)
- ATXN2L (ataxin 2 like)
- BHLHE40 (basic helix-loop-helix family member e40)
- BMP10 (bone morphogenetic protein 10)
- C1orf35 (chromosome 1 open reading frame 35)
- C1orf56 (chromosome 1 open reading frame 56)
- CEP104 (centrosomal protein 104)
- CEP76 (centrosomal protein 76)
- CLDN15 (claudin 15)
- CPD (carboxypeptidase D)
- CTBP2 (C-terminal binding protein 2)
- CTRB2 (chymotrypsinogen B2)
- CYP51A1 (cytochrome P450 family 51 subfamily A member 1)
- DECR2 (2,4-dienoyl-CoA reductase 2)
- DMWD (DM1 locus, WD repeat containing)
- DPYSL4 (dihydropyrimidinase like 4)
- DTNA (dystrobrevin alpha)
- ELF5 (E74 like ETS transcription factor 5)
- EPOR (erythropoietin receptor)
- FAH (fumarylacetoacetate hydrolase)
- FAM149B1 (family with sequence similarity 149 member B1)
- FAM153A (family with sequence similarity 153 member A)
- FAM50A (family with sequence similarity 50 member A)
- FOXN3 (forkhead box N3)
- FTSJ1 (FtsJ RNA 2'-O-methyltransferase 1)
- GAPDH (glyceraldehyde-3-phosphate dehydrogenase)
- GSDME (gasdermin E)
- HAVCR1 (hepatitis A virus cellular receptor 1)
- HNRNPA3 (heterogeneous nuclear ribonucleoprotein A3)
- IFT122 (intraflagellar transport 122)
- IFT74 (intraflagellar transport 74)
- IQCC (IQ motif containing C)
- ITGA2B (integrin subunit alpha 2b)
- ITGB2 (integrin subunit beta 2)
- KCND3 (potassium voltage-gated channel subfamily D member 3)
- KCNJ12 (potassium inwardly rectifying channel subfamily J member 12)
- LAMP2 (lysosome associated membrane protein 2)
- LILRB3 (leukocyte immunoglobulin like receptor B3)
- LMO4 (LIM domain only 4)
- MPP3 (MAGUK p55 scaffold protein 3)
- MRPL15 (mitochondrial ribosomal protein L15)
- MVB12B (multivesicular body subunit 12B)
- NALF1 (NALCN channel auxiliary factor 1)
- NOX4 (NADPH oxidase 4)
- NPRL3 (NPR3 like, GATOR1 complex subunit)
- PAX4 (paired box 4)
- PLCE1 (phospholipase C epsilon 1)
- PROS1 (protein S)
- PRPF18 (pre-mRNA processing factor 18)
- PYCR3 (pyrroline-5-carboxylate reductase 3)
- RAB14 (RAB14, member RAS oncogene family)
- RABEPK (Rab9 effector protein with kelch motifs)
- RENBP (renin binding protein)
- SLC14A2 (solute carrier family 14 member 2)
- SMYD3 (SET and MYND domain containing 3)
- SOS2 (SOS Ras/Rho guanine nucleotide exchange factor 2)
- SYNRG (synergin gamma)
- TAPBPL (TAP binding protein like)
- TBC1D1 (TBC1 domain family member 1)
- ZNF407 (zinc finger protein 407)

Down-regulated or lower (140):
LBR, FAR2, HK2, ABCG1, ANXA11, CDKN2A, RALA, DSP, BLVRA, ZNF586, GAR1, APOC4, ICAM3, GRTP1, CBX8, GNAO1, FLNA, CD8B, FLT1, CTNND1, BMP2, MTCL1, ACADL, AGBL2, AMZ2,
B3GALT1, FRZB, ASMT, DPY19L1, ASB4, GATA4, CTNNA1, EEF1D, CALCRL, CMPK1, TMCO1, H4C4, PTMA, SIRAL2, SYPL1, BECN1, MLLT11, WIPF2, DUSP3, ATAT1, CYP27B1, RAB27A, SKIC8, RAI14, IFNA2,
MNAT1, FAM117A, KAT6A, CHRNG, CD3G, CLBA1, CLDN18, WDR83OS, CEACAM1, TXNL4B, RETREG2, CEP83, CASKIN2, ACAT1, CES3, RAB31, CA12, CD7, DHX9, TM9SF3, AASDHPPT, FOXA2, FGF18, CYP20A1, KHDC4,
CCT8L2, C6orf62, BAIAP3, HADHB, CXCR4, DECR1, CENPM, UFM1, FOLH1, OPLAH, CASP10, CISD1, DUS2, DENND3, CDT1, CDC34, CCDC81, ATP7A, EIF4A1, PGGHG, SMARCA4, ARAP2, ADAM5, CXCR3, ADGRB3,
WASHC4, TMEM109, GBE1, ANK2, WNT6, PIN1, CCZ1, ARMH3, CGA, GREM2, ARL4C, BCAR3, GAPDH, FAM184A, GATA3, NALF2, CPNE3, AUP1, SATB1, FST, LSR, ERBB2, DMPK, B4GALT3, CCT7,
ACOX3, ASGR2, ARID3B, CHD3, TPD52L2, WIPI1, ELK4, ALOXE3, POLE2, CAPRIN2, BABAM2, BCLAF1, BRCA2, FBRS, CNOT4

Set: CPC008 MCF7 24H-ncgc00167098-01-10.0
